Organism: Mus musculus
Source: Enrichr library Disease Perturbations from GEO
Set type: genes differentially expressed in disease samples or models against controls
Resource: http://www.ncbi.nlm.nih.gov/geo/

Up-regulated or higher (485):
H2ac4, Ido1, Picalm, Ypel4, Rrm2, H1f5, Ncapd3, mt-Nd5, Lcn2, Marchf8, Apol9b, Mcpt8, Hspa5, Ccnb1, Gcsam, Derl3, Cd177, Lgals9, Trem3, Sh3tc2, Chil4, Prg3, Serpina3b, E2f2, Orm1,
Chi3l1, Ighg1, Kif22, Stac2, Foxm1, S100a8, H3c13, Retnla, Prtn3, Gins1, Prrc2a, Wbp11, Spc24, Igk-V1, Thop1, Mzb1, Tspo, Ank1, Ube2m, Pmf1, Hras, Csn2, Kif18b, Btrc, Septin1,
Bub1b, Cotl1, Bsdc1, Pbk, Erp44, Hmbs, Pnpo, Spp1, Tubgcp2, Mpst, Ear1, Spdl1, Gypa, Cenpe, Gtf2b, Clspn, Gmnn, Nfil3, Atp6v0a1, Hemgn, Pim1, Tuba3b, Tmcc2, H3c3, Fcgr4,
Gp1bb, Nek4, Evi5, Ap3s1, Oxct2b, Dhrs11, St3gal5, Ear6, B230208H11Rik, D030056L22Rik, Gbp2b, Igk-V5, Coxfa4l3, Nusap1, a, Dnajb2, Ms4a6d, Mcemp1, Rnpep, F10, Slc6a9, Josd2, Mocs1, Ube2s, Plagl2,
Hp, Msantd3, Saa3, Ackr1, Cacna1h, Capn5, Zbp1, Mad2l1, Emilin2, Pole, Apol9a, Pdzk1ip1, Cmpk2, Cxcr3, Gm16867, Ly6a, Il21, Ufsp1, Ube2l6, Ms4a3, Cish, Irgm1, Yod1, H2bc9, Dct,
Dmkn, Elane, Kbtbd6, Ncaph, Slc25a37, Mki67, Ly6c1, Timd2, Icam4, Ehbp1l1, Tap1, Kifc5b, Nfe2, Speer1a, Mcm2, Snx22, Ncapd2, Fhdc1, Arid3a, Cmc2, Itgb2l, Rad23a, Kif20b, Rassf6, Lamtor1,
Clec5a, Ear10, Eif2ak2, Asb17os, Ifi44, Dhrs13, Gapdh, H2bc7, Lpcat3, Cpa3, Mmp13, Egln3, Ermap, Cenpm, Tmem9, Cdca5, Cdc20, Calr, 4930599N23Rik, Actb, Dscc1, BC021614, Retnlg, Epor, Hid1,
Prss34, Mapk13, Tnfrsf17, Sgo2a, Fkbp11, Snrpc, Acsf2, Pi16, Oasl1, Cdkn2d, Dcaf12, Slc7a5, Gp9, Apol8, Kcnn4, Ear2, Cmas, Edem1, Cldn15, Lipa, Smox, Isg15, Rhag, Cenpl, Padi4,
Tk1, Alas2, Adamts2, Mxd3, Mpo, Ccno, Creld2, Fahd1, H1f10, Prg2, H3c11, Lce1l, Zbtb32, Speer1h, Tg, Mis18bp1, Ifit3, Birc5, Btnl10, Ifit2, Reg3b, Lig1, Rhd, Arf5, Pheta2,
Ins2, Abcg4, Gpx3, Ncapg, Cd24a, Slc2a4, H4c6, Prim1, Abcb10, Igkv3-2, Kel, Oas1g, Mxd1, Gpnmb, Pip5k1b, Gata1, Uros, Map2k3, Mfsd2b, Snca, Rsph1, BC117090, Olfml2b, Chil3, Glrx5,
Mpp2, Stag3, Perm1, Ppp1r15a, Erfe, Uba7, Ranbp10, Il1r2, Lbp, Hk3, Gbp7, Tpx2, Irf7, Speer6-ps1, Plek2, Ifitm3, Tmem248, Ckap2l, Rab44, Isg20, Dlgap5, Sapcd2, Stard10, Slc22a4, Asf1b,
1700047M11Rik, Tfrc, Ceacam10, Ndufb9, Trim30a, 6030468B19Rik, Chaf1a, Brip1, Creb3l1, Pclaf, Oas2, Vangl1, Art4, Lmna, Fech, Gpr84, Mcm7, Oas3, Fpr2, Slc25a38, H2ax, Entpd3, Stmn1, Scrg1, Gzmm,
Tspo2, Fbxw5, H2bc13, Slc38a5, H2-Q6, Prdx2, Cebpe, Dck, Fcnb, Spc25, Txndc11, Gclm, Lgals3bp, Ear3, Gins3, Aicda, Blvrb, Pnp2, 1700020L24Rik, Or8g28, Gsr, Lag3, Adgrg3, Dnmt3l, Cxcl10,
Abcb6, Abhd5, Rgcc, Rbm38, Inhca, Wfdc21, Pglyrp1, Otub2, Pon3, Fn3k, Rab3il1, Carhsp1, Ap5b1, Anxa1, Diaph3, H2-Q8, Celsr1, Isca1, Ppp2r5b, Ppox, Scand1, Gfi1, Aspm, Smap1, Aurkb,
H2ac12, Usp18, Ada, Urod, Fzr1, Nhsl2, Camp, 1700034P13Rik, Pimreg, Dennd2c, Slc68a1, Mims2, Mef2b, Ngp, Cenpt, Gfap, Hdc, Ctse, Psmb9, Igtp, S100a9, Redrum, Oasl2, Depdc1b, Sack1d,
Add2, Sct, Bhlha15, Asb6, Asb1, Kif23, Ubac1, Lockd, Top2a, Reg2, Spta1, Tnk1, Ache, Nxpe2, Hmces, Prc1, Kif2c, Dmtn, Ltf, H2bc21, H2bc15, Ccp110, Trim59, S1pr2, Asprv1,
Mx1, Tal1, Hagh, Aldh1a1, Stfa2, Bard1, Cdc6, Arhgef39, Clcn3, 4933404K13Rik, Oosp1, Pcdh11x, Tspan33, Cfd, Popdc2, Psme3, Phyhip, Cldn13, Endod1, Tuba8, Pif1, Dtx3, Reg3a, Ifitm6, H4c14,
H2bc12, Kif4, Pdilt, H4c1, Cdr2, Mmp9, Dhx58, Ctsg, Nrip3, Ccna2, H3c2, Cep55, H2bc3, Epx, Gch1, Parp12, Ltb4r1, Chtf18, Sel1l, Ptdss2, Slpi, Fam117a, H3c6, Incenp, Gfi1b,
Xbp1, Klf1, Phf19, E2f1, Tmod1, Dnajb3, Gm9895, Nudt4, Il10, Erln, Gvin-ps2, Wdr62, Alox5, Frmd7, H2bc11, Mgst3, Rnf123, Cdca3, Cdc25c, Rfx2, Clhc1, Tcf19, Rad54l, Selenow, Tonsl,
Rfc4, Tgtp1, Mx2, Pcyt1b, Mylpf, Carm1, Dusp8, Siva1, Noct, Rsad2

Down-regulated or lower (115):
1700030K09Rik 3830612M24 4930426D05Rik 5830407E08Rik Abcc3 Ankrd13d Apoa2 Apol7c Arhgap22 Arhgap30 Arhgef18 Atp1b1 B3gnt5 B3gnt8 BC065397 Cabp2 Cblb Cbr2 Ccl21a Cd1d1 Cd207 Cd209a Cd209b Cd209d Cd3e
Cdkn1c Cel Cela3b Chst3 Cox6a2 Cpa2 Cuzd1 Cyp2e1 Dbp Dmbt1 Esm1 Fcer2a Fcna Foxp1 Gal Gimap3 Gimap6 Gimap9 Gja1 Gm14964 Gm4956 Gp2 Gpihbp1 Grap Hamp2
Havcr2 Hgfac Hmgcs2 Icam2 Igf2 Igfbp4 Il7r Inmt Kcnj16 Kcnj8 Klf2 Klk1 Klk1b27 Klrb1c Klrd1 Larp6 Ly6d Marco Marveld1 Mat1a Mmrn2 Ndn Nrep Nupr1 Pdia2
Phlda2 Pla2g1b Pnliprp2 Prelp Prkcb Prmt2 Prss2 Prss3b Ptf1a Rab6b Rbpjl Reg1 Rnase1 Sbk1 Scarf2 Scml4 Serpini2 Mup1 Spink1 Srpk3 Stx1a Sult1a1 Sycn Tcea3 Tdrp
Tff2 Timp2 Tmed6 Tmem108 Tmem204 Tmie Tnnt2 Tpbgl Trat1 Trbv13-1 Trf Tril Tspan7 Ttr Washc4

Set: Schistosomiases C0036323 mouse GSE19525 sample 439
Study: GSE19525
